Silenced gene: BCL2L10
Species: Homo sapiens
Database: CM4AI KOLF21J CRISPRi Gene Perturbation Atlas, Harmonizome

Up-regulated genes (243):
ACAD9 ACE2 ACSM4 ADAMTSL2 ADGB AIFM3 AIP AKR1B15 ALLC ALPG ANKRD63 ANXA8 ARFGEF1 ARR3 ASF1A ATL3 ATOH8 ATP1B3 B3GNT3 BHLHE40 BLNK BMX BRDT C1orf141 C20orf204
C5AR2 C8orf48 C9orf57 CACNA1D CANT1 CASQ2 CBX5 CBX8 CCDC83 CCDC9B CDC20B CEBPZOS CFAP100 CHST12 CIROZ CLCN4 CLEC4C COL19A1 COX7A1 CREBL2 CRHBP CRYBA1 CYREN DCST1 DDX39A
DEFB135 DES DGCR2 DIXDC1 DLK2 DMBX1 DMP1 ECHDC2 EGFR EML2 ERVV-1 ETV7 EVI2A EVPLL EXOC3L1 EXOC3L4 FAM167A FAM9B FBXO11 FGF7 FHIP2B FOXG1 FRG2C GABRA6 GALP
GBP6 GCH1 GJB1 GLRA3 GNA15 GNRH1 GPR150 GPR37L1 GRIN3B GSTT2 GZMM H1-4 HBA1 HBA2 HEATR3 HEATR9 HIC1 HNF1A HNRNPF HP HPGDS HSPA12B HSPB9 IFITM5 IL22RA1
INHBB INSL6 IRX3 ITGBL1 KCNA3 KCNC2 KCNH3 KCNJ15 KL KLHL6 KLK7 LANCL3 LCTL LMOD2 LOC112694756 LORICRIN LRRC25 LRRC52 LRRC63 LRRN4CL LYG1 MFSD11 MFSD2B MICB MISP
MMEL1 MOS MPP1 MR1 MS4A12 MS4A3 MS4A4A MYO7A MYOM3 MZB1 NFAM1 NHLRC4 NMBR NOL4 NPSR1 NRSN1 NSMCE4A NUDT3 NUTM2A NWD2 OLFML3 OR1R1 OR2B6 OR2C1 OR52P1
OR56B1 OXGR1 P4HA1 PAGE2 PAIP2B PAPPA2 PARP3 PCDHB6 PCP4 PIWIL1 PKP1 PMCH POLR2J2 POU3F2 PPIL4 PRDM12 PRG2 PRM2 PRR23A PRRX1 PRSS36 PSMB1 PTCRA PTPRR RASAL3
RBM24 RCVRN REM1 RGS8 RHOJ RNASE11 RNASE9 RNF44 ROBO3 RPL30 RPRM RPS17 RSPH4A RTN4RL1 RTP4 SCGB1D4 SEC24C SELENOS SERPINB10 SERPINB11 SHISA8 SIX2 SLC16A10 SLC22A6 SLC38A8
SLC4A1 SLC5A1 SND1 SPAG17 SPDEF SPMIP10 SPTBN4 STARD5 STK32B STMN4 STPG3 STXBP5L SUMO2 SYT10 SYT15 TBX22 TCERG1L TCHH TCIM TENT5D TEX48 TEX52 THPO TIPIN TMEM150B
TMEM217 TMEM238L TMEM86A TMPRSS3 TNFRSF11B TRIM49C TRIM7 TRPC7 TRPM8 TTLL12 TUBA4B UBA7 UGT2A1 ZC3H12D ZEB2 ZKSCAN4 ZNF492 ZNF518A
